Organism: Homo sapiens
Source: Harmonizome dataset Tahoe Therapeutics Tahoe 100M Perturbation Atlas
Set type: drug perturbation
Association: gene-drug perturbation associations by differential expression of gene following drug perturbation
Measurement: gene expression by RNA-seq

Increased expression (100):
EXT1, MYH9, SMAD3, CSF1, FNDC3B, HIVEP2, NAV2, ZSWIM6, PDLIM5, HNRNPA2B1, CRIM1, CXCL8, PALM2AKAP2, INTS6, KCNMA1, JAK1, NRP2, TRIO, ABTB2, VCL, KYNU, NRIP1, TLE4, CTBP2, SOD2,
SPTBN1, SHB, ICAM1, PAX8, CREB5, GAPDH, MSN, UBA6, SPAG9, FMNL2, SEPTIN9, SUCO, PLOD2, DCBLD2, TUFT1, SAMD4A, SEMA4A, PLEC, CRY1, YWHAZ, EPAS1, HDAC9, COPA, ANKRD33B, NDEL1,
ELOVL5, ARHGAP26, NUP98, PTPRJ, UBAP2, POTEF, TGM2, CD44, MB21D2, ADAM9, SPTAN1, HSP90AA1, ACTN4, MBNL1, RBM39, ADAM17, NFKBIA, CNOT1, MRTFA, MYOF, YWHAQ, TUT7, ZFAND3, IFI44L, CADM1,
ANXA5, DENND4A, ABL2, MCL1, AFF1, FOSB, SQSTM1, MSR1, NCEH1, IGFN1, SEC16A, ECPAS, IQGAP1, TNFAIP3, NOCT, NFKB1, ATP2B1, ZC3HAV1, CCNL1, GPR176, PGM3, SND1, TJP1, ZNF644, TFG

Decreased expression (100):
- FRMD4A (FERM domain containing 4A)
- VIM (vimentin)
- CP (ceruloplasmin)
- IGFBP3 (insulin like growth factor binding protein 3)
- SCD (stearoyl-CoA desaturase)
- NAMPT (nicotinamide phosphoribosyltransferase)
- ABCA1 (ATP binding cassette subfamily A member 1)
- SPARC (secreted protein acidic and cysteine rich)
- MDM2 (MDM2 proto-oncogene)
- GCC2 (GRIP and coiled-coil domain containing 2)
- HSPA5 (heat shock protein family A (Hsp70) member 5)
- EHBP1 (EH domain binding protein 1)
- PRRC2C (proline rich coiled-coil 2C)
- UBE2D2 (ubiquitin conjugating enzyme E2 D2)
- TANC2 (tetratricopeptide repeat, ankyrin repeat and coiled-coil containing 2)
- OXR1 (oxidation resistance 1)
- PLIN2 (perilipin 2)
- ANXA4 (annexin A4)
- RSL1D1 (ribosomal L1 domain containing 1)
- ACSL4 (acyl-CoA synthetase long chain family member 4)
- PTGR1 (prostaglandin reductase 1)
- ARL6IP1 (ARL6 interacting reticulophagy regulator 1)
- CAVIN1 (caveolae associated protein 1)
- PTMA (prothymosin alpha)
- SLC5A3 (solute carrier family 5 member 3)
- MTDH (metadherin)
- HIF1A (hypoxia inducible factor 1 subunit alpha)
- RAI14 (retinoic acid induced 14)
- TPM4 (tropomyosin 4)
- ZMYND8 (zinc finger MYND-type containing 8)
- EIF1 (eukaryotic translation initiation factor 1)
- MAP3K2 (mitogen-activated protein kinase kinase kinase 2)
- PTBP3 (polypyrimidine tract binding protein 3)
- TPM1 (tropomyosin 1)
- LITAF (lipopolysaccharide induced TNF factor)
- NR3C1 (nuclear receptor subfamily 3 group C member 1)
- GARS1 (glycyl-tRNA synthetase 1)
- TPT1 (tumor protein, translationally-controlled 1)
- S100A6 (S100 calcium binding protein A6)
- CA12 (carbonic anhydrase 12)
- ATP1B1 (ATPase Na+/K+ transporting subunit beta 1)
- HSP90B1 (heat shock protein 90 beta family member 1)
- SP3 (Sp3 transcription factor)
- MINDY2 (MINDY lysine 48 deubiquitinase 2)
- PLK2 (polo like kinase 2)
- RHEX (regulator of hemoglobinization and erythroid cell expansion)
- CALD1 (caldesmon 1)
- ZBTB20 (zinc finger and BTB domain containing 20)
- HLA-B (major histocompatibility complex, class I, B)
- PREX2 (phosphatidylinositol-3,4,5-trisphosphate dependent Rac exchange factor 2)
- FN1 (fibronectin 1)
- PAG1 (phosphoprotein membrane anchor with glycosphingolipid microdomains 1)
- GLIS3 (GLIS family zinc finger 3)
- CHD9 (chromodomain helicase DNA binding protein 9)
- EPRS1 (glutamyl-prolyl-tRNA synthetase 1)
- STK17A (serine/threonine kinase 17a)
- UACA (uveal autoantigen with coiled-coil domains and ankyrin repeats)
- CALU (calumenin)
- MRPS6 (mitochondrial ribosomal protein S6)
- TTC3 (tetratricopeptide repeat domain 3)
- KPNB1 (karyopherin subunit beta 1)
- TFPI (tissue factor pathway inhibitor)
- ACACA (acetyl-CoA carboxylase alpha)
- SERPINE2 (serpin family E member 2)
- B2M (beta-2-microglobulin)
- SERPINE1 (serpin family E member 1)
- ITFG1 (integrin alpha FG-GAP repeat containing 1)
- SKAP2 (src kinase associated phosphoprotein 2)
- TGFBI (transforming growth factor beta induced)
- CDCP1 (CUB domain containing protein 1)
- KANK1 (KN motif and ankyrin repeat domains 1)
- THOC2 (THO complex subunit 2)
- BAZ1B (bromodomain adjacent to zinc finger domain 1B)
- APOL1 (apolipoprotein L1)
- TCF12 (transcription factor 12)
- GPC6 (glypican 6)
- GGNBP2 (gametogenetin binding protein 2)
- RAD21 (RAD21 cohesin complex component)
- PABPC1 (poly(A) binding protein cytoplasmic 1)
- BABAM2 (BRISC and BRCA1 A complex member 2)
- ARPC2 (actin related protein 2/3 complex subunit 2)
- NFX1 (nuclear transcription factor, X-box binding 1)
- LMAN1 (lectin, mannose binding 1)
- EIF5B (eukaryotic translation initiation factor 5B)
- ERRFI1 (ERBB receptor feedback inhibitor 1)
- LAMB3 (laminin subunit beta 3)
- CALR (calreticulin)
- UBXN4 (UBX domain protein 4)
- ACTG1 (actin gamma 1)
- TSHZ2 (teashirt zinc finger homeobox 2)
- SRP72 (signal recognition particle 72)
- TM4SF1 (transmembrane 4 L six family member 1)
- MT2A (metallothionein 2A)
- SCFD2 (sec1 family domain containing 2)
- PTH2R (parathyroid hormone 2 receptor)
- CDK13 (cyclin dependent kinase 13)
- SMYD3 (SET and MYND domain containing 3)
- SCAF11 (SR-related CTD associated factor 11)
- HLA-E (major histocompatibility complex, class I, E)
- CKAP4 (cytoskeleton associated protein 4)

Set: Salicylic acid_A498
Salicylic acid perturbation in A498 cell line (Tahoe Therapeutics)
